# TTBK2

Organism: Homo sapiens
Source: Harmonizome dataset LINCS L1000 CMAP CRISPR Knockout Consensus Signatures
Set type: gene perturbation
Association: gene-gene associations by differential expression of gene A following perturbation of gene B
Measurement: gene expression by L1000 assay

tau tubulin kinase 2. This gene encodes a serine-threonine kinase that putatively phosphorylates tau and tubulin proteins. Mutations in this gene cause spinocerebellar ataxia type 11 (SCA11); a neurodegenerative disease characterized by progressive ataxia and atrophy of the cerebellum and brainstem. [provided by RefSeq, Aug 2009] (NCBI Entrez Gene Database, 146057)

Increased expression (250):
TXNDC9, FABP1, MT1F, GNAS, TFPI2, H1-2, SLC26A3, SLC38A1, MT1G, TGFBI, CHGB, CHKB, SLC25A46, MT1E, SLC25A13, CLCA1, PCNA, ZG16, FHL1, TSPAN13, ST18, ADAMDEC1, CXADR, SCG5, HHEX,
CADM1, MT1M, SNAP25, MUC2, GRIA2, DNAJC15, MT1H, DEFA5, UGT2B17, DCK, CDCA4, AKR1C3, FUCA1, MT1X, SI, ENPP1, GPA33, LMO3, CLC, ODC1, KRT20, IGFBP5, MS4A12, REG3A, LEFTY1,
NVL, ADCY1, ARNT2, SLC39A14, TRIM2, H2AC6, KLF9, PCK1, MEP1A, SATB2, FZD5, HINT1, OLFM4, MAOA, SPOCK1, CCT8, DUSP3, SPIB, MT2A, DDX42, CPE, OSTM1, ACD, DYNLT3, MIR22HG,
TDP2, SPINK4, JCHAIN, SLC25A15, MT1HL1, REG1A, AGR2, COBLL1, COL11A1, DNAJC6, QPCT, TFF1, CHN2, H2BC12, SALL1, CITED2, BTG3, SLC3A1, CXCL14, FKBP4, FUT9, LRRC19, HMGN1, ID3, SLCO4A1,
SGCG, P2RY14, SLC26A2, MCUR1, POSTN, SELENOP, TMEM243, RNF128, PCLAF, RTN2, CA2, ATF5, ATP5PF, RAB33A, FGFR3, HACD1, CD40, DSTN, MBOAT7, HK2, PSMD14, RGS13, NFE2L2, OAT, CTH,
ENPP2, DNAJA3, ASNS, TSC22D1, PDE8B, CDC42, PBLD, DEFA6, STMN2, ANKMY2, MRPL18, NBEA, PKM, SLC30A1, AKAP7, MAP1LC3B, GALNT12, PLS1, C21orf91, SH3GL2, FASTKD1, DHDDS, L1CAM, PCLO, SCN3A,
PTP4A1, TENT5A, GOLIM4, SV2B, SEMA3C, WSB1, FGFR2, SPINK1, PPARGC1A, GOLGA8A, TMT1A, ESD, NAT1, PLEKHF2, ECHDC1, NECTIN3, CXCR5, SYCP2, KCNJ16, CHGA, GULP1, CYCS, TMEM50B, MMADHC, AASDHPPT,
TOX, BEX1, TSPAN7, EDIL3, PTER, SPR, DNAJC12, APOB, METTL5, DMTF1, SF3A2, PID1, GPNMB, ADH1C, SUCLG1, DUOX2, SOD1, NUAK1, RHOB, ID1, CD320, CFAP298, SNRPG, PRG2, FCGBP,
PDE9A, COX7B, ADI1, GUCA2A, PDCD10, SLC25A3, TGFB1, TRAF4, CCNE2, GOLM1, ANKRD49, MYO1D, COMMD8, MBTPS1, CEACAM7, TMEFF1, GPC4, DYNLL1, NAT2, GAPDH, PEX3, UGP2, ABCC4, TIMM8B, FOXF1,
CHKA, CAB39, ATP5F1C, UFD1, SH3BGRL, PLOD2, CAPZA2, MAT2B, DYNC1I1, HEPH, HSD17B2, SAP30, RALY, IFRD2, GSTO1, NEAT1, DEFA4, SCD5, ATIC, MEN1, CCNB1, CHN1, SLC35A3, ATG5, PMS2P5

Decreased expression (250):
KRT14, STK10, KLK11, RGCC, S100A9, KRT23, KLK10, RAI14, SFRP4, HMGCS1, KLK6, S100A8, TCN1, HOPX, GATM, PDZD2, LCN2, DLK1, TRIM29, CD14, G0S2, SERPINB4, SERPINB3, PTPRE, PODXL,
PHLDA1, NKG7, LCP1, ITGB2, S100A7, PDZK1IP1, TACSTD2, ANO1, COXFA4L2, CD93, ALDH1A3, PIP, NCF2, CYP1B1, IL1RN, TMEM176B, SLPI, CHI3L1, GPX2, DKK1, RARRES1, PBX3, ACSL1, S100A2, ALOX5AP,
TGM2, ITGAM, FZD10, C1QB, CYP4B1, ZNF185, IGFBP2, CDH5, FCER1G, GAB2, FBLN5, LTBP2, GABRP, AEBP1, SPRR3, C1QA, MNDA, NCKAP1L, SLC7A7, ABLIM1, TARP, AZGP1, GMFG, LY6D, CALML3,
GIMAP4, COCH, FMO1, OPN3, B4GALT5, IL32, VWF, CRABP2, CX3CR1, TBL1X, FBN2, MME, PLAT, FMO2, GZMA, TNFAIP3, PLPP2, SLC47A1, OXTR, CYBB, SQLE, GSTA4, FGR, MMP7, NSDHL,
ARID4A, HEATR1, KLK13, KRT17, MYO1F, KLK8, BBOX1, RCAN1, AKAP12, LYN, SPRY2, PRF1, TAGLN, CSTA, GBP1, TNFSF10, SORL1, MEG3, CLDN10, KLK12, SERPINE2, PLAUR, TRIM16, LAPTM5, ALOX5,
CXCL8, PALMD, CD163, HCLS1, MTMR11, SPRR1A, NID1, FCN1, TLR2, RAPSN, TGM1, PTN, STEAP1, NOD2, THBS4, CLEC11A, LCK, KRT13, SERPINA1, NES, HSPA1A, C1R, GLUL, MLPH, FGFBP1,
TYMP, MAP3K5, SERPINB5, CCL4, LTA4H, MMP10, ALDH3A1, AGT, CYFIP1, ELF5, RRAGD, ISLR, PI3, NACC2, VASH1, APOL1, SPOCK2, TSPO, RHCG, KRT5, TNS1, FJX1, HSD11B1, LHFPL6, SERPINB2,
WLS, SPRR2B, MAOB, SDCBP, FCGR2A, NRIP3, DOCK10, FABP4, IKBKE, CYB5A, LTF, CCL5, CHST15, DPYD, WWTR1, STK38, KRT15, YBX3, FAIM2, DUSP6, AQP9, SCRIB, S100A12, PXDN, KANK2,
NR2F1, CD53, TNFAIP2, TLE1, TTN, PIR, GUCY2C, A2M, TBC1D8, TP63, HMGA2, LAIR1, RGS2, MEIS2, INAVA, SCD, CST7, GAS2, RNF39, KLK7, KRT6B, PTHLH, TMPRSS11D, TMED10, ADGRA2,
FCGR2B, WARS1, NIBAN1, OTUB2, TSPYL5, ANXA6, IFI16, RASL11B, BTN3A3, NMRK1, SUCO, BTG1, SLC38A6, MS4A4A, TMCC1, TYROBP, LPCAT1, ACTA2, BSPRY, CXCR4, FCGRT, CD300A, TMEM204, EEF1D, CTSH

Link: https://ncbi.nlm.nih.gov/gene/146057
